# Pravastatin (sodium)_CFPAC-1

Organism: Homo sapiens
Source: Harmonizome dataset Tahoe Therapeutics Tahoe 100M Perturbation Atlas
Set type: drug perturbation
Association: gene-drug perturbation associations by differential expression of gene following drug perturbation
Measurement: gene expression by RNA-seq

Pravastatin (sodium) perturbation in CFPAC-1 cell line (Tahoe Therapeutics)

Increased expression (100):
- AKAP12 (A-kinase anchoring protein 12)
- FAM13A (family with sequence similarity 13 member A)
- VIM (vimentin)
- FUT8 (fucosyltransferase 8)
- HSP90AB1 (heat shock protein 90 alpha family class B member 1)
- ANKRD11 (ankyrin repeat domain 11)
- HSP90AA1 (heat shock protein 90 alpha family class A member 1)
- ZFP36L1 (ZFP36 like 1 zinc finger CCCH-type)
- HILPDA (hypoxia inducible lipid droplet associated)
- CCNY (cyclin Y)
- MAP4K4 (mitogen-activated protein kinase kinase kinase kinase 4)
- PTMA (prothymosin alpha)
- TOP1 (DNA topoisomerase I)
- BZW1 (basic leucine zipper and W2 domains 1)
- GRB10 (growth factor receptor bound protein 10)
- OGA (O-GlcNAcase)
- RBPJ (recombination signal binding protein for immunoglobulin kappa J region)
- UBA6 (ubiquitin like modifier activating enzyme 6)
- EREG (epiregulin)
- APLP2 (amyloid beta precursor like protein 2)
- FLNB (filamin B)
- HNRNPA2B1 (heterogeneous nuclear ribonucleoprotein A2/B1)
- TOP2A (DNA topoisomerase II alpha)
- RPS8 (ribosomal protein S8)
- DDIT4 (DNA damage inducible transcript 4)
- MEF2A (myocyte enhancer factor 2A)
- PPP1R15A (protein phosphatase 1 regulatory subunit 15A)
- FOSL1 (FOS like 1, AP-1 transcription factor subunit)
- RPL23 (ribosomal protein L23)
- LAMB3 (laminin subunit beta 3)
- S100A6 (S100 calcium binding protein A6)
- BIRC3 (baculoviral IAP repeat containing 3)
- MYL6 (myosin light chain 6)
- HDGF (heparin binding growth factor)
- NAMPT (nicotinamide phosphoribosyltransferase)
- NFAT5 (nuclear factor of activated T cells 5)
- WSB1 (WD repeat and SOCS box containing 1)
- TSC22D2 (TSC22 domain family member 2)
- ZNF292 (zinc finger protein 292)
- CXCL8 (C-X-C motif chemokine ligand 8)
- NUP58 (nucleoporin 58)
- ATP13A3 (ATPase 13A3)
- MBOAT2 (membrane bound glycerophospholipid O-acyltransferase 2)
- HSPD1 (heat shock protein family D (Hsp60) member 1)
- MIER1 (MIER1 transcriptional regulator)
- RPS3 (ribosomal protein S3)
- VEZT (vezatin, adherens junctions transmembrane protein)
- PLAU (plasminogen activator, urokinase)
- G0S2 (G0/G1 switch 2)
- BHLHE40 (basic helix-loop-helix family member e40)
- POFUT4 (protein O-fucosyltransferase 4)
- PCBP2 (poly(rC) binding protein 2)
- GARS1 (glycyl-tRNA synthetase 1)
- RAI1 (retinoic acid induced 1)
- RNF149 (ring finger protein 149)
- DYRK1A (dual specificity tyrosine phosphorylation regulated kinase 1A)
- SMC4 (structural maintenance of chromosomes 4)
- RPS12 (ribosomal protein S12)
- CASC3 (CASC3 exon junction complex subunit)
- RPS17 (ribosomal protein S17)
- CD47 (CD47 molecule)
- RACK1 (receptor for activated C kinase 1)
- KTN1 (kinectin 1)
- DHX15 (DEAH-box helicase 15)
- SQSTM1 (sequestosome 1)
- USP3 (ubiquitin specific peptidase 3)
- NFKBIA (NFKB inhibitor alpha)
- PROSER2 (proline and serine rich 2)
- MKNK2 (MAPK interacting serine/threonine kinase 2)
- ELL2 (elongation factor for RNA polymerase II 2)
- FNBP1L (formin binding protein 1 like)
- RAB8B (RAB8B, member RAS oncogene family)
- YBX1 (Y-box binding protein 1)
- HMGA2 (high mobility group AT-hook 2)
- PTBP2 (polypyrimidine tract binding protein 2)
- EEF1G (eukaryotic translation elongation factor 1 gamma)
- MARCKS (myristoylated alanine rich protein kinase C substrate)
- QKI (QKI, KH domain containing RNA binding)
- TNFAIP2 (TNF alpha induced protein 2)
- GPBP1 (GC-rich promoter binding protein 1)
- HIF1A (hypoxia inducible factor 1 subunit alpha)
- SLC2A1 (solute carrier family 2 member 1)
- TNFRSF6B (TNF receptor superfamily member 6b)
- CDC42BPB (CDC42 binding protein kinase beta)
- ZMIZ1 (zinc finger MIZ-type containing 1)
- FGFR1 (fibroblast growth factor receptor 1)
- SLMAP (sarcolemma associated protein)
- GPRC5A (G protein-coupled receptor class C group 5 member A)
- ZFP36 (ZFP36 zinc finger CCCH-type)
- SERINC1 (serine incorporator 1)
- FA2H (fatty acid 2-hydroxylase)
- PATL1 (PAT1 homolog 1, processing body mRNA decay factor)
- RPL37A (ribosomal protein L37a)
- RBM25 (RNA binding motif protein 25)
- FBXL5 (F-box and leucine rich repeat protein 5)
- ESYT2 (extended synaptotagmin 2)
- RPS26 (ribosomal protein S26)
- LUC7L3 (LUC7 like 3 pre-mRNA splicing factor)
- CENPF (centromere protein F)
- SEMA4B (semaphorin 4B)

Decreased expression (100):
- GAPDH (glyceraldehyde-3-phosphate dehydrogenase)
- NDRG1 (N-myc downstream regulated 1)
- CD55 (CD55 molecule (Cromer blood group))
- HLA-B (major histocompatibility complex, class I, B)
- DSG2 (desmoglein 2)
- EIF1 (eukaryotic translation initiation factor 1)
- KRT19 (keratin 19)
- MYO1E (myosin IE)
- EFNA5 (ephrin A5)
- APOL1 (apolipoprotein L1)
- EGR1 (early growth response 1)
- ITGA2 (integrin subunit alpha 2)
- RNF213 (ring finger protein 213)
- CP (ceruloplasmin)
- ACTG1 (actin gamma 1)
- LOC112694756 (uncharaterized LOC112694756)
- HSP90B1 (heat shock protein 90 beta family member 1)
- ZSWIM6 (zinc finger SWIM-type containing 6)
- TXNIP (thioredoxin interacting protein)
- UBC (ubiquitin C)
- IGFBP3 (insulin like growth factor binding protein 3)
- OSMR (oncostatin M receptor)
- ABL2 (ABL proto-oncogene 2, non-receptor tyrosine kinase)
- PABPC1 (poly(A) binding protein cytoplasmic 1)
- TM4SF1 (transmembrane 4 L six family member 1)
- BICC1 (BicC family RNA binding protein 1)
- LMO7 (LIM domain 7)
- ALCAM (activated leukocyte cell adhesion molecule)
- FTL (ferritin light chain)
- BLZF1 (basic leucine zipper nuclear factor 1)
- HMGA1 (high mobility group AT-hook 1)
- PARP14 (poly(ADP-ribose) polymerase family member 14)
- DST (dystonin)
- MUC4 (mucin 4, cell surface associated)
- ATP1B1 (ATPase Na+/K+ transporting subunit beta 1)
- PDIA3 (protein disulfide isomerase family A member 3)
- ARHGAP5 (Rho GTPase activating protein 5)
- INPP4B (inositol polyphosphate-4-phosphatase type II B)
- LAMA4 (laminin subunit alpha 4)
- PATJ (PATJ crumbs cell polarity complex component)
- SERPINB1 (serpin family B member 1)
- MT2A (metallothionein 2A)
- ARIH1 (ariadne RBR E3 ubiquitin protein ligase 1)
- ERBIN (erbb2 interacting protein)
- ANKHD1 (ankyrin repeat and KH domain containing 1)
- ERRFI1 (ERBB receptor feedback inhibitor 1)
- CLTC (clathrin heavy chain)
- NRP1 (neuropilin 1)
- TJP1 (tight junction protein 1)
- ANXA2 (annexin A2)
- IFIT3 (interferon induced protein with tetratricopeptide repeats 3)
- NABP1 (nucleic acid binding protein 1)
- EMP1 (epithelial membrane protein 1)
- BRD2 (bromodomain containing 2)
- FNIP1 (folliculin interacting protein 1)
- MX1 (MX dynamin like GTPase 1)
- RRBP1 (ribosome binding protein 1)
- USP53 (ubiquitin specific peptidase 53)
- HDLBP (high density lipoprotein binding protein)
- GCC2 (GRIP and coiled-coil domain containing 2)
- IQGAP1 (IQ motif containing GTPase activating protein 1)
- PRKCA (protein kinase C alpha)
- PKM (pyruvate kinase M1/2)
- ZBTB20 (zinc finger and BTB domain containing 20)
- STAU1 (staufen double-stranded RNA binding protein 1)
- SGMS2 (sphingomyelin synthase 2)
- TPT1 (tumor protein, translationally-controlled 1)
- DUSP5 (dual specificity phosphatase 5)
- SYNE2 (spectrin repeat containing nuclear envelope protein 2)
- PDE4D (phosphodiesterase 4D)
- CDK12 (cyclin dependent kinase 12)
- RAB11FIP1 (RAB11 family interacting protein 1)
- MACC1 (MET transcriptional regulator MACC1)
- RBM47 (RNA binding motif protein 47)
- TMC5 (transmembrane channel like 5)
- LAMC2 (laminin subunit gamma 2)
- IL6ST (interleukin 6 cytokine family signal transducer)
- STRN3 (striatin 3)
- PITPNC1 (phosphatidylinositol transfer protein cytoplasmic 1)
- ASH1L (ASH1 like histone lysine methyltransferase)
- SP100 (SP100 nuclear body protein)
- NR3C1 (nuclear receptor subfamily 3 group C member 1)
- FRYL (FRY like transcription coactivator)
- FUS (FUS DNA/RNA binding protein)
- TACSTD2 (tumor associated calcium signal transducer 2)
- ASPH (aspartate beta-hydroxylase)
- FAM3C (FAM3 metabolism regulating signaling molecule C)
- EXT1 (exostosin glycosyltransferase 1)
- MAP1LC3B (microtubule associated protein 1 light chain 3 beta)
- CD2AP (CD2 associated protein)
- MT1X (metallothionein 1X)
- RAPGEF2 (Rap guanine nucleotide exchange factor 2)
- PPARD (peroxisome proliferator activated receptor delta)
- LCN2 (lipocalin 2)
- GOLGB1 (golgin B1)
- RASAL2 (RAS protein activator like 2)
- UGDH (UDP-glucose 6-dehydrogenase)
- NPC1 (NPC intracellular cholesterol transporter 1)
- DOCK5 (dedicator of cytokinesis 5)
- MX2 (MX dynamin like GTPase 2)
